# CPC008 MCF7 24H-ncgc00181381-01-10.0

Organism: Homo sapiens
Source: Enrichr library LINCS L1000 Chem Pert
Set type: genes differentially expressed after treatment with a drug or compound
Resource: https://clue.io/

Up-regulated or higher (87):
INO80B IFT122 LOC100499177 DEFB1 ITFG2 COMMD8 LDLR ASMTL MARS1 ITIH3 PPP2R5B CLCNKB IFNA2 OTOF AAGAB TM9SF3 PDS5A KHSRP C1orf56 MVB12B SHTN1 HAVCR1 NPDC1 AASS ITIH4
ZXDB ARHGAP28 WASHC3 ITGBL1 MTERF4 ANAPC5 CAPG OGFOD1 IL16 NPRL3 NR4A1 PAH GAPDH BRD3OS FZD2 PDE4DIP PNLIPRP2 ENDOU RAB11FIP2 NPAT MPP3 OSBPL7 MBNL1 HRC SERPINA6
COL19A1 FGA TDRD3 ARHGEF10 KIF17 CCKBR IGHA1 OASL PRPF18 CROCCP3 IFT74 DHX38 CLEC16A SQLE IL21R PYCR3 PAGR1 ARHGAP25 XRCC6 HTR3A KERA ADCYAP1 FTSJ1 NYX KCNS3
DTNA GAA IL13RA1 ABHD6 ASAP2 ABCC5 ADAMTS8 CYP1A2 PIGF QTGAL KDM5B KCNJ12

Down-regulated or lower (119):
CASP2, ARL4C, GOLGB1, CDK19, IFI44L, ARHGEF18, BACE2, GNG12, MTCL1, BCKDHB, MAPKAPK2, CENPM, DSCR4, CIRBP, EBP, DLEC1, GAR1, GFAP, BTBD3, CEP83, MRPS16, DDX19A, TMEM267, DDX27, BCLAF1,
BAZ1B, COL8A1, ATP5PO, CEACAM5, IGHM, CREBZF, TMEM230, WASHC4, POLE2, ESRRA, ABCG4, RRN3, ERBB3, CD24, ZNF586, DPT, ADSL, TFDP1, CCDC81, GFI1B, BFAR, ADRB2, APOC4, AKAP17A, B9D2,
INPP1, FST, CPNE3, CAMSAP1, GNG11, H2AC11, F8, ACTG1, BSPRY, DOCK6, ITGAE, BTF3, PIN1, NR2F6, TICAM1, ABCG1, SGCB, GH1, ABCA2, EXTL1, IGFBP1, TSPAN6, H2BC12L, PLXND1, CXCR1,
ASB1, DYNC2LI1, ABHD4, ATP2B1, CIB2, ALDH18A1, DPYD, FBLN5, UFM1, CD207, GLI2, DNPH1, FASTKD2, LAMB4, CMPK1, NRCAM, ASGR2, KNOP1, CTNND1, RSRP1, UBE3C, RHOV, DR1, DPY19L2P2, TMEM109,
HADH, APIP, ALMS1, DHRS2, ASIC3, CACNB1, GRM2, EPB41L1, LSR, BECN1, TMCO1, ANK2, ZNF329, RETREG2, DCPS, ADSS2, CACYBP, CD7, CASP10
